Macitentan_COLO 205
Homo sapiens, Harmonizome dataset Tahoe Therapeutics Tahoe 100M Perturbation Atlas

Macitentan perturbation in COLO 205 cell line (Tahoe Therapeutics)

Set type: drug perturbation
Association: gene-drug perturbation associations by differential expression of gene following drug perturbation
Measurement: gene expression by RNA-seq

Increased expression (100):
LMO7, CYP3A5, INTS6, PHF3, ANXA2, DNAJC15, SMAD3, PLSCR2, SPTBN1, IFNGR1, EFNB2, SYNE2, DSPP, STAT1, HCN1, ARHGAP26, NFAT5, PARP14, ZSWIM6, PADI1, MLPH, ERN1, DSCAM, SHB, SDC4,
TM4SF19, BICRAL, NRIP1, CTNNA1, ELOF1, DNAJC3, SORBS1, FAT1, SIPA1L2, PDZD8, LAMA4, TC2N, DHRS3, SERINC5, EGLN3, POF1B, MBNL2, RNF43, SQSTM1, DDX60, GOLGB1, DST, TBC1D22A, MYH9, RNF213,
POU2F2, KIAA1217, SLC12A2, GCLC, USP53, CTSB, CATSPERB, CEMIP2, PRELID2, USP54, RALY, HECTD1, DSCAML1, NABP1, PRSS3, MCU, LARP4B, SPTAN1, MAN1A1, TMPRSS2, DDX5, ANKRD10, NCKAP5, IGFBP3, SPRED1,
HKDC1, KYNU, CFAP44, NEBL, FMN1, ALCAM, NCOA3, TMED2, ASPH, SUCLA2, NCEH1, SAMD4A, RSAD2, LNX1, SF3B1, XDH, AEBP2, AFF4, GLCE, KIF16B, ANO6, VPS13C, EPB41L1, SP100, CHST15

Decreased expression (100):
- TPT1 (tumor protein, translationally-controlled 1)
- B2M (beta-2-microglobulin)
- PTMA (prothymosin alpha)
- LCN2 (lipocalin 2)
- GAPDH (glyceraldehyde-3-phosphate dehydrogenase)
- LYZ (lysozyme)
- HLA-B (major histocompatibility complex, class I, B)
- RPS6 (ribosomal protein S6)
- RPL35A (ribosomal protein L35a)
- TMSB10 (thymosin beta 10)
- FTL (ferritin light chain)
- ELF3 (E74 like ETS transcription factor 3)
- SCD (stearoyl-CoA desaturase)
- MACC1 (MET transcriptional regulator MACC1)
- PABPC1 (poly(A) binding protein cytoplasmic 1)
- HSPA5 (heat shock protein family A (Hsp70) member 5)
- RPL23 (ribosomal protein L23)
- RNF149 (ring finger protein 149)
- HSP90B1 (heat shock protein 90 beta family member 1)
- IFI6 (interferon alpha inducible protein 6)
- LOC102724023 (glutamine amidotransferase class 1 domain containing 3B)
- UBR2 (ubiquitin protein ligase E3 component n-recognin 2)
- P4HA1 (prolyl 4-hydroxylase subunit alpha 1)
- IFI27 (interferon alpha inducible protein 27)
- SLC38A1 (solute carrier family 38 member 1)
- RPL12 (ribosomal protein L12)
- MT2A (metallothionein 2A)
- NDRG1 (N-myc downstream regulated 1)
- RPL34 (ribosomal protein L34)
- NAMPT (nicotinamide phosphoribosyltransferase)
- MORF4L2 (mortality factor 4 like 2)
- RPS8 (ribosomal protein S8)
- EPSTI1 (epithelial stromal interaction 1)
- RPLP1 (ribosomal protein lateral stalk subunit P1)
- RPL19 (ribosomal protein L19)
- RPS3 (ribosomal protein S3)
- TPI1 (triosephosphate isomerase 1)
- SPATA13 (spermatogenesis associated 13)
- RAB11FIP1 (RAB11 family interacting protein 1)
- P4HB (prolyl 4-hydroxylase subunit beta)
- GMDS (GDP-mannose 4,6-dehydratase)
- RPS24 (ribosomal protein S24)
- RPS19 (ribosomal protein S19)
- ERO1A (endoplasmic reticulum oxidoreductase 1 alpha)
- RPL37A (ribosomal protein L37a)
- EGR1 (early growth response 1)
- FOS (Fos proto-oncogene, AP-1 transcription factor subunit)
- NUCKS1 (nuclear casein kinase and cyclin dependent kinase substrate 1)
- H3-3B (H3.3 histone B)
- YWHAZ (tyrosine 3-monooxygenase/tryptophan 5-monooxygenase activation protein zeta)
- S100A9 (S100 calcium binding protein A9)
- DLG1 (discs large MAGUK scaffold protein 1)
- CCNL1 (cyclin L1)
- RABGAP1L (RAB GTPase activating protein 1 like)
- ERBIN (erbb2 interacting protein)
- RPL11 (ribosomal protein L11)
- SERF2 (small EDRK-rich factor 2)
- NPEPPS (aminopeptidase puromycin sensitive)
- POTEF (POTE ankyrin domain family member F)
- GNAS (GNAS complex locus)
- JUN (Jun proto-oncogene, AP-1 transcription factor subunit)
- ACBD3 (acyl-CoA binding domain containing 3)
- PTBP3 (polypyrimidine tract binding protein 3)
- HMGB1 (high mobility group box 1)
- TPM4 (tropomyosin 4)
- RPS13 (ribosomal protein S13)
- LOC112694756 (uncharaterized LOC112694756)
- UFM1 (ubiquitin fold modifier 1)
- RPS27 (ribosomal protein S27)
- WSB1 (WD repeat and SOCS box containing 1)
- IFITM3 (interferon induced transmembrane protein 3)
- RPL37 (ribosomal protein L37)
- RBPJ (recombination signal binding protein for immunoglobulin kappa J region)
- KPNB1 (karyopherin subunit beta 1)
- HLA-A (major histocompatibility complex, class I, A)
- PGK1 (phosphoglycerate kinase 1)
- EZR (ezrin)
- EIF1 (eukaryotic translation initiation factor 1)
- ASH1L (ASH1 like histone lysine methyltransferase)
- RPS23 (ribosomal protein S23)
- VIM (vimentin)
- PAN3 (poly(A) specific ribonuclease subunit PAN3)
- CSTB (cystatin B)
- PDIA3 (protein disulfide isomerase family A member 3)
- RPL31 (ribosomal protein L31)
- RPL26 (ribosomal protein L26)
- POMP (proteasome maturation protein)
- TMEM87A (transmembrane protein 87A)
- UGCG (UDP-glucose ceramide glucosyltransferase)
- UQCRB (ubiquinol-cytochrome c reductase binding protein)
- FUT8 (fucosyltransferase 8)
- TAOK3 (TAO kinase 3)
- MT1X (metallothionein 1X)
- RPL8 (ribosomal protein L8)
- RPS29 (ribosomal protein S29)
- ISG15 (ISG15 ubiquitin like modifier)
- RBCK1 (RANBP2-type and C3HC4-type zinc finger containing 1)
- MX2 (MX dynamin like GTPase 2)
- RPS12 (ribosomal protein S12)
- DSTN (destrin, actin depolymerizing factor)
